Bezafibrate-100 mg/kg in Corn Oil-Rat-Liver-3d
Rattus norvegicus, Enrichr library DrugMatrix

Set type: genes differentially expressed in rat or human cells and tissues after a compound
Resource: https://ntp.niehs.nih.gov/drugmatrix/

Up-regulated or higher (292):
Abcb11, Abcd3, Acaa1b, Acaa2, Acadl, Acadm, Acads, Acadvl, Acat1, Acox1, Acox2, Acsl1, Acsl3, Acsl4, Adh1c, Adh4, Adh7, Adi1, Adra2b, Adtrp, Agxt2, Aifm1, Aig1, Alas1, Aldh3a2,
Amacr, Apeh, Apoc1, Aqp7, Arf5, Arl1, Asic3, Tat, Atf3, Atp5f1a, Atp5f1c, Atp5mc2, Atp5mc3, Atp5pb, Atp5po, Baat, Bag3, Bbs2, Bckdhb, Bri3, Bsg, Btf3, Btg2, Bzw1, C5h1orf50,
C8b, C9, Ca3, Cacna2d3, Calm2, Cbr4, Ccng1, Cd36, Cdv3l1, Cela1, CES5, Chchd6, Chkb, Churc1, Cib2, Cidea, Cisd1, Cisd3, Clpp, Clpx, Clu, Cmbl, Coa5, Cox14, Cox17,
Cox5a, Cox7a2l, Cox7b, Cpt1a, Cpt1b, Cpt2, Cr1l, Crat, Crot, Cstb, Cyp17a1, Cyp2a2, Cyp2e1, Dctpp1, Ddhd1, Decr1, Depp1, Dhdds, Dhrs7, Dnmbp, Dus1l, Eci3, Ehhadh, Eif2s1, Eif5,
Enc1, Enpp2, Ephx1, Ephx2, Fabp1, Fabp7, Fads1, Fads2, Fasn, Fbxo9, Fh, Fos, Ftcd, G0s2, G6pc1, Gadd45a, Gdf15, Ghdc, Gk, Got2, Grhpr, Grpel1, Gtf2b, Guk1, Hacd2,
Hacl1, Hadh, Hadhb, Herpud1, Higd2a, Hnrnpk, Hnrnpm, Hsd17b10, Hsd17b2, Hspa8, Hspe1, Iah1, Ifrd1, Immt, Isca2, Jun, Katnbl1, Kcna2, Klf6, Lactb2, Lage3, Lamp1, Larp7, Ldha, Lias,
LOC120101643, LOC685548, Lrp1, Ltap1, Luc7l2, Map2k5, Mapk14, Mcrip2, Me1, Mgst1, Mlycd, Mob4, Mrfap1, Mrnip, Mrpl15, Mrpl30, Mrpl32, Mrpl9, Mrps12, Mrps5, Mrps7, Mtarc2, Mterf4, Naxe, Ndufa10l1,
Ndufa3, Ndufb11, Ndufb8, Ndufs7, Ndufv2, Nedd4, Nedd8, Nfe2l2, Npm1, Nptxr, Nr0b2, Nr1h3, Nradd, Nudt21, Nudt7, Nupr1, Orm1, Pabir1, Pbld1, Pdk4, Pdlim1, Perp, Pex11a, Pfkfb1, Pgam1,
Pgap6, Pgrmc2, Pkib, Plekhb1, Pnpla2, Polr2i, Ppcs, Ppp1ca, Prdx4, Prkd3, Prpsap2, Psma2, Psma4, Psma6, Psmb2, Psmb3, Psmb7, Psmd13, Psmd6, Pxmp2, Pxmp4, Rab11a, Rai14, Ran, Rbm25l1,
Retsat, RGD1561181, Rpl18, Rpl32, Rps10, Rps11, Rps17, Rps3a, Rps6, Rrp7a, Sar1b, Secisbp2l, Selenof, Sephs1, Shmt2, Slc16a1, Slc22a7, Slc25a20, Slc25a25, Slc27a2, Slc34a2, Slc38a4, Slc39a4, Slc7a9, Snrpel1,
Snw1, Sod1, Sorbs1, Sptbn1, Sqor, Srek1ip1, Srsf11, St3gal6, Stradb, Suclg1, SULT1C1, Sult1e1, Taldo1, Tbca, Thnsl2, Timm13, Timm17a, Timm21, Tm4sf4, Tmbim6, Tmem14c, Tmem205, Tmt1a, Tnfrsf9, Tprg1l,
Ttc1, Tuba1b, Txn1, Ube2b, Ube2f, Ubqln1, Ugdh, UGT1A6, Vdac2, Vnn1, Vps33b, Vps51, Wdr45, Ythdf3, Ywhah, Zfp354a, Zfp36l1

Down-regulated or lower (308):
Sert1, Rps15, Dcxr, Manf, Nrep, Laptm4b, Cp, Tcp1, Tpt1, Gstm1, Gsta3, Tsku, Apcs, Htra1, Nqo1, Msmo1, Gtf2h5, Clta, Csrp1, Lcat, Glul, Gsta2, RGD1565157, Serp1, Dpys, Ssr2,
Cdo1, Dhtkd1, Npc2, Pon1, Sdf2l1, Pah, Sigmar1, Ugp2, Cyp2c11, Fcna, Pdia4, Nudt4, Cyp1a2, Ctsc, Rnase4, Cyp4f6, Dgat2, Arap1, Hp, C4bpa, Rnf5, Stt3b, Papss2, Cmpk1, Cyp3a23-3a1,
Akr1c14, Polg2, Slc6a13, Selenop, Wbp1l, Cpb2, Cyp2c6, Pgls, Alb, Akr1d1, C5l1, Fetub, Usp5, Dynlt3, C4bpb, Nlgn2, C2, Ninj1, Auh, Mpc1, Pts, Tmem256, Itih3, Cd63, Nlrp6,
C3, Tacr1, Gda, Tmem176a, LOC120102456, Rbp1, Hsbp1, Acss2, Itih4, Emc3, Tspan31, Pck1, Nsun2, Gck, Psmc2, Enpp1, Tfrc, Phb2, Rab5if, Adora3, Ldhal1, HSD3B, Maob, Qprt, Mgat4b,
Atp5mc1, Thada, Dio1, Fmo3, Zc3h15-ps3, Ebp, Smpd1, Alas2, Plpp3, Isyna1, Prph, Mrpl27, Serpina3n, Mogs, Ces1c, Ddc, Shfl, Rida, Tubb4b, Ahcy, Pgrmc1, Cyp2f4, Apoa5, Cfi, Znrf1,
Nme2, Fam162a, Cyp3a18, Popdc2, RT1-Da, Pgk1, Stac3, Rps8, Snrnp25, Rad23b, Eif3h, Urod, Agt, Slco2b1, Slpi, Pigr, As3mt, RGD1565889, Mbl1, Dnajc12, Tmed2, Cbs, Spp2, Ttn, Stmp1,
Fabp2, Ppp1r3c, Atp5mf, Hrg, Os9, Rpl12, Oaf, H1f0, Pccb, Pnrc1, Hao2, Asgr2, Mpnd, Smad5, Avpr1a, Pdia3, Tars1, Aldh6a1, Ppa1, Slc37a4, Apoa1, Eef2, Rbis, Stmn1, Tmed7,
Icam1, Nop10, Sult2a1, Ctdsp1, Ang, Azgp1, Son, Gclm, Cxxc5, Fmo1, Tmed9, Hmgcr, Chka, Il1rap, Slc19a2, Pecr, Glod5, Cavin3, Smco4, Slc39a8, Gbe1, Skap2, Lipc, Arhgef19, Cpn1,
Comt, Cd74, Kmo, Idi1, Atp6ap2, Selenbp1, Serpina11, Insig2, Upb1, Raly, Plbd2, Gstt3, Emc10, Rarres2, Acy1, Rcbtb2, Gne, Cops9, Cope, Fam120a, Gcgr, Sult1a1, Plg, Serpind1, Ccl6,
Prodh1, Apoe, Mif, Cyp7a1, Cth, Tst, Uqcrh, Pnp, Pdia5, Abat, Creld2, Akr7a3, Pacc1, Rcl1, Pkdcc, Abcc6, Adipor2, Tmem97, Apoa2, Osgin1, Aadat, Ibsp, Aspg, Cxcl12, Serpina3m,
C1s, Dpyd, Hspa5, Mdh2, Serpina3c, Selenow, Tyrobp, Dnase1l3, Echs1, Carhsp1, Cd302, Nnt, Dnajc3, Bola1, Serping1, Slc22a1, Rpl39, Prodh2, Pemt, Pklr, Fgb, Pon2, Mvd, Tram1, Ankrd13c,
Marchf6, C1qb, Sparc, Gnmt, Sephs2, C1qc, Aox1, Dmgdh, Ndfip1, Asgr1, Csad, Glyatl2, Ppp4r3a, Napa, Nsdhl, Dpp4, P4hb, Gamt, Nipsnap3a, Pmvk, RGD1309362, Hhex, Vtn, Rpl23, Abhd14b,
Abca8a, Tagln2, Klkb1, Hmga2, Ces1e, Bkgd, Pop5
